Gene list: CRCGN015_MCF10A.TP53.M_24H:A17
Species: Homo sapiens
Database: Harmonizome dataset Carcinogenome Chemical Perturbation Carcinogenicity Signatures
Description: shahrm perturbation at 24 h in MCF10A.TP53.M (Carcinogenome)
Set type: small molecule perturbation
Association: gene-small molecule perturbation associations by differential expression of gene following small molecule perturbation
Measurement: gene expression by L1000 assay

Increased expression (30):
ANO10, ST6GALNAC2, GNA15, HEBP1, YTHDF1, TIMM22, STAMBP, CCDC85B, PFAS, LOC122526780, TOMM34, PLS1, RBM6, HOXA5, ACTMAP, NANOS3, USP6NL, CDC45, MRPL19, MMRN1, ARL2, PHKA1, CCDC25, SCRIB, WRN,
COQ8A, INTS9, PDIA2, ZNF334, CLCC1

Decreased expression (48):
ANKRD10, FPGS, CD81, RPS5, MPC2, MYLK, FBXO7, S100A4, MINDY1, SYNE2, HMGCS1, MCF2L, NAPG, DNAJC15, METRN, SIAH2, RBM7, TPD52L2, TIMM8B, HERC6, SEC61G, SLC2A6, SLC26A2, CCND3, PFKFB4,
TRPM2, ZPR1, MVD, CRKL, FOSL2, TIPARP, CDKN2D, KLF2, ARFIP2, TMEM265, TNIP1, ITCH, PRSS23, PSMB3, HSPB7, RASSF1, ERH, IL24, CLTC, AFF4, CNPY3, TXNDC9, TGFBR1
